Gene set: CPC006 HA1E 24H-wortmannin-10.0
Species: Homo sapiens
Database: Enrichr library LINCS L1000 Chem Pert
Set type: genes differentially expressed after treatment with a drug or compound
Resource: https://clue.io/

Up-regulated or higher (152):
KCNJ16 ALDH1A3 EPOR TCTA ZBTB24 EPHX2 APOOL CPSF7 NTRK2 LILRB3 KCNQ1DN PTPRF MLNR CALY FOXC2 CEP76 IDS GGTLC1 BHLHE40 ZKSCAN4 PSMD9 LIMK1 PPFIBP2 APOE BICD2
PCNA CASP6 MARS1 ZNF329 CNOT1 CDC14A COMMD4 NPAS2 CPOX TXNRD1 CAPG PTPN21 ALDH1L1 ALG12 IDH2 ATP6V0A1 SCCPDH ID4 ASB6 MRPL12 HDAC6 DYRK2 KAZN DCSTAMP IMPG1
ENTREP3 GALNT3 MAPRE3 CLEC11A QPCTL ARHGAP33 AHCYL2 PPP1CA CTSE ELP4 KCNK7 KCNQ2 TBC1D1 GABPB1 FN1 ESM1 ITGA2B GAS7 RELB LAMP2 PPIA ACOT7 JAG2 TMEM50A IFNW1
NPR2 ALDH3A1 ALOX5AP IL12A HUNK HUS1 PPP1R13L NFATC3 AGER IBTK DGKD KDM4A SPIDR TAPBPL ADARB1 ACAD8 ZWINT TGM2 PRMT1 HNRNPD AIRIM PLPBP FGFR2 FOSL2 HNRNPA3
ARIH1 HEXB STAC ITPK1 SMYD3 GTF3A ARMC6 KRT5 TAF6 FRS2 MLEC ANAPC5 KCNMA1 AP2B1 MFNG NUDT7 GGT1 CA4 ATXN2L CXCR5 DGCR6L GTPBP8 DPT CAD ACOX1
NR0B1 CLASP2 PDE3B GNG5 IPO9 TCF12 ST8SIA3 CAPN10 DNASE1L2 GART PTGES DENR LIMK2 H2BC8 PHC1 ANK2 EHD2 WASHC4 CEP72 NR0B2 IL13RA1 ITSN1 SYNRG ENDOU GRIK1
PRAMEF11 NOP14-AS1

Down-regulated or lower (89):
- NKAPD1 (NKAP domain containing 1)
- EXT2 (exostosin glycosyltransferase 2)
- AP1M2 (adaptor related protein complex 1 subunit mu 2)
- CXCL13 (C-X-C motif chemokine ligand 13)
- RALGDS (ral guanine nucleotide dissociation stimulator)
- POLR1HASP (POLR1H antisense, pseudogene)
- ALOX15B (arachidonate 15-lipoxygenase type B)
- BAD (BCL2 associated agonist of cell death)
- CAT (catalase)
- FDFT1 (farnesyl-diphosphate farnesyltransferase 1)
- HROB (homologous recombination factor with OB-fold)
- BTC (betacellulin)
- GADD45B (growth arrest and DNA damage inducible beta)
- CDKN2D (cyclin dependent kinase inhibitor 2D)
- ZNHIT1 (zinc finger HIT-type containing 1)
- HPX (hemopexin)
- ARFRP1 (ARF related protein 1)
- ATP6V1D (ATPase H+ transporting V1 subunit D)
- HLA-B (major histocompatibility complex, class I, B)
- EVA1B (eva-1 homolog B)
- DEPDC5 (DEP domain containing 5, GATOR1 subcomplex subunit)
- CCNC (cyclin C)
- CLEC4M (C-type lectin domain family 4 member M)
- ZNF93 (zinc finger protein 93)
- INSIG1 (insulin induced gene 1)
- TATDN2 (TatD DNase domain containing 2)
- NALF2 (NALCN channel auxiliary factor 2)
- RPN1 (ribophorin I)
- CHST3 (carbohydrate sulfotransferase 3)
- CHD7 (chromodomain helicase DNA binding protein 7)
- CCDC81 (coiled-coil domain containing 81)
- SSBP2 (single stranded DNA binding protein 2)
- KXD1 (KxDL motif containing 1)
- CADM1 (cell adhesion molecule 1)
- ADH1B (alcohol dehydrogenase 1B (class I), beta polypeptide)
- MNAT1 (MNAT1 component of CDK activating kinase)
- PRY (PTPN13 like Y-linked)
- ANXA11 (annexin A11)
- BGN (biglycan)
- GRN (granulin precursor)
- CFLAR (CASP8 and FADD like apoptosis regulator)
- ASB9 (ankyrin repeat and SOCS box containing 9)
- ZPBP (zona pellucida binding protein)
- DRAM1 (DNA damage regulated autophagy modulator 1)
- HFE (homeostatic iron regulator)
- CLUL1 (clusterin like 1)
- ASRGL1 (asparaginase and isoaspartyl peptidase 1)
- REX1BD (required for excision 1-B domain containing)
- PTPN1 (protein tyrosine phosphatase non-receptor type 1)
- HADHA (hydroxyacyl-CoA dehydrogenase trifunctional multienzyme complex subunit alpha)
- GNAQ (G protein subunit alpha q)
- ZNF839 (zinc finger protein 839)
- AP3D1 (adaptor related protein complex 3 subunit delta 1)
- TIMELESS (timeless circadian regulator)
- IGFBP2 (insulin like growth factor binding protein 2)
- CCDC92 (coiled-coil domain containing 92)
- ME2 (malic enzyme 2)
- CDKL1 (cyclin dependent kinase like 1)
- YJU2 (YJU2 splicing factor homolog)
- ETV3 (ETS variant transcription factor 3)
- DCK (deoxycytidine kinase)
- RFC2 (replication factor C subunit 2)
- DHDDS (dehydrodolichyl diphosphate synthase subunit)
- CIB2 (calcium and integrin binding family member 2)
- ESRRA (estrogen related receptor alpha)
- ADSL (adenylosuccinate lyase)
- ERAL1 (Era like 12S mitochondrial rRNA chaperone 1)
- AKT1 (AKT serine/threonine kinase 1)
- MAIP1 (matrix AAA peptidase interacting protein 1)
- ATP4A (ATPase H+/K+ transporting subunit alpha)
- GAP43 (growth associated protein 43)
- ADH5 (alcohol dehydrogenase 5 (class III), chi polypeptide)
- URI1 (URI1 prefoldin like chaperone)
- COL6A1 (collagen type VI alpha 1 chain)
- ZRSR2 (zinc finger CCCH-type, RNA binding motif and serine/arginine rich 2)
- APC (APC regulator of Wnt signaling pathway)
- CCDC25 (coiled-coil domain containing 25)
- APC2 (APC regulator of Wnt signaling pathway 2)
- EPB41L1 (erythrocyte membrane protein band 4.1 like 1)
- ARID5A (AT-rich interaction domain 5A)
- ARHGEF2 (Rho/Rac guanine nucleotide exchange factor 2)
- THAP11 (THAP domain containing 11)
- ESS2 (ess-2 spliceosome associated protein)
- UBE3B (ubiquitin protein ligase E3B)
- ANKRD36BP2 (ankyrin repeat domain 36B pseudogene 2)
- BUB1 (BUB1 mitotic checkpoint serine/threonine kinase)
- STIMATE (STIM activating enhancer)
- CD86 (CD86 molecule)
- CROCC (ciliary rootlet coiled-coil, rootletin)
